# CRCGN008_HEPG2_24H:A06

Organism: Homo sapiens
Source: Harmonizome dataset Carcinogenome Chemical Perturbation Carcinogenicity Signatures
Set type: small molecule perturbation
Association: gene-small molecule perturbation associations by differential expression of gene following small molecule perturbation
Measurement: gene expression by L1000 assay

DMSO perturbation at 24 h in HEPG2 (Carcinogenome)

Increased expression (252):
E2F2, ADRB2, MYLK, TATDN2, ABCC5, EPHB2, TAC4, HLA-DMA, LOC122526780, PLS1, XPNPEP1, SNAP25, MYBL2, IKBKE, CPSF4, HERC6, PIP4K2B, VGLL4, DYNLT3, PHKG2, KLHL9, TIAM1, CHN1, KAT2B, EPHA3,
JADE2, PRR15L, NOTCH1, RNF40, NNT, TBX2, ARFIP2, MED24, MAPKAPK5, DPEP1, PSMB8, ASCC3, RAB15, GDPD5, DROSHA, DCHS2, COL9A2, PYCR1, MPIG6B, WNT3, GALE, CER1, GNRH2, ARID3A, NT5DC2,
CASC3, CAPN10, TXNL4B, PPP2R5E, HIP1, SMARCA4, GRM2, SLC22A14, TAC3, CDX1, MMAB, BFSP2, TPSG1, LGMN, SRC, CDX4, KIR3DL3, CABP5, EVL, FBXO31, GPR68, CDON, DENND2A, KDELR1, CCL24,
GATA1, OSBP2, CBFA2T2, PITPNM3, CHERP, CCP110, NANOS2, LOC102725023, CDK19, ZBTB7B, DCUN1D4, CRKL, PDE7B, ASXL3, CYCS, B3GNT4, INTS3, DONSON, BPGM, MTNR1B, SLC5A2, HTR1D, PLCB3, TMEM120B, CRYBA4,
INCENP, LCN1, GUCY2C, PHF2, TREH, POU3F3, SNAI1, PGAM4, PIH1D1, CEP112, GCGR, NUP133, ANKH, COL11A2, PRDM11, PTGDR2, FGF22, GOLGA6B, ZFP37, ASIC1, S1PR5, IL13, HCN4, ANGPT4, CPLANE2,
CACNA1F, ITGB1BP2, SLC13A2, KLRD1, COPB2, SSBP2, AMDHD2, OR2F1, ZNRF4, PACC1, RAB31, REEP2, RSPH6A, ACTN3, SCRN1, KRT76, DNAJC13, SLC25A4, RALGDS, MBD4, DCAF4, KCTD7, NME8, DOK3, HOXB1,
CSH2, DEFA6, LGR5, IL12RB1, LBX1, GNB3, NOSIP, MYH13, CD160, COL9A1, CFAP74, OVGP1, GH1, RDH8, KCNA4, DGKQ, PROP1, ZNF821, VPS54, GRIN2D, COLGALT2, ERN1, OR2S2, PAX7, RCVRN,
HOXA11, NHERF4, DUSP28, CREG1, KCNK13, NPC1L1, SPTB, CHRM4, OR10C1, KDM7A, NTN3, TBX19, GTF2IRD1, FAM76A, PMFBP1, RAB26, IL24, OMP, CHRND, TACR3, BCL7C, PRODH2, CHRNA6, AURKC, NCR1,
KIR3DL1, FOXH1, ALX3, AP3D1, MCHR1, RHBDL1, SCRT1, KCNJ6, ZSCAN5A, AGBL5, NEUROG2, LRRC3, FGF16, ADM2, POM121L2, LOC102723996, DNASE2B, HEYL, BTBD2, SLC66A3, NEUROD4, MGAT5, DPYSL4, CCL1, CACNA2D1,
CEACAM4, CNNM1, ASAP3, DCC, MYH7, ACAN, SLC5A4, KDM8, CCDC70, STRN, TMEM265, TMEM143, CDK3, HRC, LFNG, CCDC86, AQP6, NEU3, LIN7B, SHB, MC3R, GNPAT, EFR3B, MYL3, SCNN1D,
DNAH17, ZNF280A

Decreased expression (71):
- SLC35F2 (solute carrier family 35 member F2)
- LDHD (lactate dehydrogenase D)
- DNAJA3 (DnaJ heat shock protein family (Hsp40) member A3)
- CD320 (CD320 molecule)
- FASTKD5 (FASTK mitochondrial RNA regulator 5)
- ALDH1A1 (aldehyde dehydrogenase 1 family member A1)
- SUPV3L1 (Suv3 like RNA helicase)
- TES (testin LIM domain protein)
- CTNND1 (catenin delta 1)
- SCAND1 (SCAN domain containing 1)
- EAPP (E2F associated phosphoprotein)
- CRK (CRK proto-oncogene, adaptor protein)
- SMIM40 (small integral membrane protein 40)
- KIFBP (kinesin family binding protein)
- FGFR4 (fibroblast growth factor receptor 4)
- LRRC41 (leucine rich repeat containing 41)
- GOLT1B (golgi transport 1B)
- CDPF1 (cysteine rich DPF motif domain containing 1)
- CCNH (cyclin H)
- DDIT4 (DNA damage inducible transcript 4)
- TBC1D15 (TBC1 domain family member 15)
- IGF2BP2 (insulin like growth factor 2 mRNA binding protein 2)
- JADE3 (jade family PHD finger 3)
- CRYZ (crystallin zeta)
- SNX11 (sorting nexin 11)
- PPP1R8 (protein phosphatase 1 regulatory subunit 8)
- ARHGAP29 (Rho GTPase activating protein 29)
- AZGP1 (alpha-2-glycoprotein 1, zinc-binding)
- MTFR1 (mitochondrial fission regulator 1)
- ERO1A (endoplasmic reticulum oxidoreductase 1 alpha)
- SPDEF (SAM pointed domain containing ETS transcription factor)
- ENOPH1 (enolase-phosphatase 1)
- MARCHF5 (membrane associated ring-CH-type finger 5)
- OXA1L (OXA1L mitochondrial inner membrane insertase)
- HYOU1 (hypoxia up-regulated 1)
- NUP93 (nucleoporin 93)
- ANXA7 (annexin A7)
- YIPF6 (Yip1 domain family member 6)
- PEX3 (peroxisomal biogenesis factor 3)
- PRCP (prolylcarboxypeptidase)
- HEMK2 (HemK methyltransferase 2, ETF1 glutamine and histone H4 lysine)
- DYNC1LI1 (dynein cytoplasmic 1 light intermediate chain 1)
- SLC35A3 (solute carrier family 35 member A3)
- MORC4 (MORC family CW-type zinc finger 4)
- PLSCR4 (phospholipid scramblase 4)
- RXYLT1 (ribitol xylosyltransferase 1)
- PAM16 (presequence translocase associated motor 16)
- YAP1 (Yes1 associated transcriptional regulator)
- CDKN1B (cyclin dependent kinase inhibitor 1B)
- NR2F6 (nuclear receptor subfamily 2 group F member 6)
- MAGT1 (magnesium transporter 1)
- HCCS (holocytochrome c synthase)
- F2RL1 (F2R like trypsin receptor 1)
- DHRS7 (dehydrogenase/reductase 7)
- PPP2R3C (protein phosphatase 2 regulatory subunit B''gamma)
- TMEM126B (transmembrane protein 126B)
- PALM2AKAP2 (PALM2 and AKAP2 fusion)
- MACIR (macrophage immunometabolism regulator)
- TMSB10 (thymosin beta 10)
- DNAJA2 (DnaJ heat shock protein family (Hsp40) member A2)
- PLIN2 (perilipin 2)
- LEPROTL1 (leptin receptor overlapping transcript like 1)
- CUTC (cutC copper transporter)
- ZW10 (zw10 kinetochore protein)
- DLAT (dihydrolipoamide S-acetyltransferase)
- NPY1R (neuropeptide Y receptor Y1)
- RHOG (ras homolog family member G)
- DNAJB4 (DnaJ heat shock protein family (Hsp40) member B4)
- TAF1D (TATA-box binding protein associated factor, RNA polymerase I subunit D)
- G0S2 (G0/G1 switch 2)
- NCK2 (NCK adaptor protein 2)
